# CPC013 PC3 24H-BRD-K50140147-10.0

Organism: Homo sapiens
Source: Enrichr library LINCS L1000 Chem Pert
Set type: genes differentially expressed after treatment with a drug or compound
Resource: https://clue.io/

Up-regulated or higher (41):
AAGAB, AAK1, ABHD2, ACSL1, ADH5, AK2, AMDHD2, APEH, APOE, ARID5B, ARTN, ASMT, ATP6V0C, BLK, CASKIN2, CASP10, CD164, CD40, CGGBP1, CGREF1, CLCNKB, CLN3, CLN5, DCAF6, DKK3,
DNAJA2, DPT, ELOVL6, EPHA7, ERAP1, GCAT, GHR, LEPR, LSM14A, MARS1, NOS3, PMPCA, SGF29, SMC1A, UTP25, WIPF2

Down-regulated or lower (31):
TEAD3, ADAM17, IMPDH1, ATP8B4, ATP2B2, CDHR5, OXCT1, ASNS, ARHGEF18, CHRNA5, GRAMD4, CDC16, CD86, ARFIP1, CLOCK, LINC00652, PIN1, POLB, WASF3, H2AZ2, BBS4, APAF1, CACNG2, SH3BP5, GRK3,
COPS7B, PTPRK, COPZ1, GPLD1, MICALL1, GART
